Organism: Homo sapiens
Source: Enrichr library SysMyo Muscle Gene Sets
Set type: genes differentially expressed in disease samples or models against controls
Resource: http://sys-myo.rhcloud.com/

Up-regulated or higher (283):
ABRACL, ACSL5, ACTC1, ADA2, ADAP2, ADCY7, AHR, AIF1, AKR1A1, ALCAM, ANTXR2, ANXA1, ANXA5, ARHGDIB, ARL4C, ARPC1B, ASAP1, ATP10D, ATP6AP2, ATP8B4, B2M, BASP1, BCAT1, BEX4, BIRC3,
BST2, BTG3, BTN3A2, BTN3A3, C1QA, C1QB, C1QC, C1R, C1S, C3, C3AR1, CAPN6, CAPRIN2, CARD16, CASP1, CCL13, CCL18, CCL5, CCL8, CCR1, CCR5, CD14, CD2, CD302, CD4,
CD52, CD53, CD58, CD74, CD81, CELF2, CHRNA1, CILP, CLEC10A, CLIC1, CLIC2, CMKLR1, CMTM3, CMTM7, COL6A2, CREB3L2, CRYBG1, CSF1R, CST3, CTSO, CTSS, CTTNBP2NL, CXCL10, CXCL11, CXCL9,
CYFIP1, DAP, DCLK1, DMXL2, DOCK11, DPT, DUSP4, EEIG2, EFCAB7, EMILIN2, EPB41L3, EPSTI1, EVI2A, EVI2B, F13A1, FAM107B, FAR2, FAS, FAT1, FCER1G, FCGR2B, FGL2, FKBP1B, FOLR2, FPR3,
FRMD4B, FYN, FZD2, GBP1, GBP2, GGTA1P, GLIPR1, GLIPR2, GLMP, GLS, GNB4, GOLM1, GPM6B, GPNMB, GPR137B, GPR34, GRN, GUSB, GXYLT2, GZMA, HCK, HCLS1, HCP5, HLA-A, HLA-C,
HLA-DMB, HLA-DPA1, HLA-DPB1, HLA-DQA1, HLA-DQB1, HLA-DRA, HLA-DRB1, HLA-E, HLA-F, HLA-J, HNMT, ID2, IFI27, IFI35, IFI6, IFIT3, IFIT5, IGLL3P, IL10RA, IL17RA, IQGAP1, IQGAP2, IRF1, ISG15, ITGAM,
ITGB2, ITPR1, JAZF1, JCHAIN, KIF2A, LAIR1, LAMP2, LAPTM5, LASP1, LCP1, LGALS3, LGALS3BP, LGMN, LHFPL2, LIPA, LOXL1, LRRC17, LY96, MAN1A1, MARCKS, MCUB, MLKL, MLLT11, MPEG1, MRC1,
MS4A4A, MS4A6A, MXRA5, MYBPH, MYH3, MYH8, MYO5A, NAGK, NAT1, NCF2, NOTCH2, NPC2, NR1H3, OAS1, P2RX4, P2RY14, PAPSS1, PARP9, PLAAT4, PLEK, PLTP, PLXNB2, PNMA8A, POSTN, PPT1,
PRKACB, PRPS2, PRTFDC1, PRUNE2, PSAP, PSMB8, PSMB9, PSME1, PYCARD, PYGL, RAB31, RAB32, RABGAP1L, RASGRP1, RASSF2, RGL1, RNASE1, RNASE6, RNASEL, RTN1, S100A10, S100A4, S100A6, SAMD9L, SAMHD1,
SAMSN1, SCPEP1, SDCBP, SEPTIN11, SERPING1, SH2B3, SH3BGRL, SHTN1, SIGLEC1, SKA2, SLAMF8, SLC25A43, SLC38A6, SLC66A3, SLC7A7, SLC9A9, SLFN11, SNX10, SNX7, SP100, STAT1, STAT6, SUCNR1, SYTL2, TBC1D9,
TDO2, TGFBI, THBS4, TLR1, TLR3, TLR4, TLR5, TLR8, TMEM14A, TMEM176B, TMEM200A, TMEM50A, TMSB10, TNFSF13B, TNS3, TP53I3, TRAC, TRIM22, TSPO, TUBA1A, TUBB6, TXN, TYMS, TYROBP, UBE2L6,
VAMP8, VCAM1, VIM, VSIG4, WIPF1, ZC3HAV1, ZEB2, ZWINT

Gene set: MGS539 Human mixed muscles inclusion body myositis v normal GSE39454
Study: GSE39454
